Organism: Homo sapiens
Source: CM4AI KOLF21J CRISPRi Gene Perturbation Atlas, Harmonizome

Up-regulated genes (238):
ABCA8, ADAM2, ADGRE3, ALOXE3, ALX4, ANXA2R, APOBEC4, AQP7, ARHGDIB, ARMH2, AXDND1, BATF2, BCLAF3, BNC1, BRI3, C1orf232, C1QTNF1, C22orf42, C6orf58, CABP4, CACNA1I, CALHM3, CD6, CEBPE, CELF3,
CES5A, CFAP52, CFHR3, CHRD, CHST1, CIMIP3, CLTA, CMC1, CMTM5, COX7A1, CRX, CYP26A1, CYP3A43, DHRSX, DLD, DMRT1, DMRTC1, DNAAF6, DOCK3, DUSP8, EAF2, EBI3, ECM1, EDN1, ELAVL4,
ENPP5, ENTHD1, ESAM, EXOC3L4, F2, FAM131C, FAM25A, FBXL8, FBXO40, FBXW8, FCN1, FGF16, FGF2, FIGN, FNDC7, FOSB, FOXQ1, FUT5, GAD1, GATA3, GDF6, GJA9, GLRA1, GNAZ, GOLGA6B,
GOLGA8R, GPAT3, GPR39, GRIN2C, GSG1L, GYS2, H2AC8, HCLS1, HEPN1, HIVEP3, HMGCLL1, HUS1B, IL17D, IL17REL, ISL1, ISLR2, JAM2, KAZALD1, KCNN4, LEP, LRG1, LRRC63, LRRC71, LRRIQ4, LY6S,
LYG1, MACROD2, MAGIX, MAP1B, MAP4K4, MDN1, MECR, MEIS1, MICAL2, MIP, MLLT10, MLST8, MMP10, MROH2A, MROH6, MSANTD5, MT3, MTHFD2, MUC13, MUSK, MYL7, MYZAP, NBEA, NCR1, NCR3LG1,
NEUROD2, NKX2-5, NPFFR1, NR2F1, NRGN, NT5E, NTSR2, NXPE3, OR13A1, OR2B6, OR51M1, OR5A2, OTP, P2RY2, PAX6, PCDHA9, PCDHGB3, PECAM1, PFKFB1, PFN1, PIK3C2G, PLA2G2C, PLCXD3, PLCZ1, PLGRKT,
PNLDC1, PNMA8B, POSTN, POTEJ, PPP1CC, PROCR, PRSS16, PSD2, PTGDR, PTGFR, PTGR2, PTPN22, PTPRC, RAB23, RAMP3, RASA4, RBBP8NL, RBFOX1, RBM18, RBP2, REELD1, RGS22, RNF128, RNF40, ROM1,
RP1, RPL31, RPL35A, RPL9, RPS12, RPS17, RPS2, RPS20, RPS3, RPS3A, SAYSD1, SEPTIN14, SETD7, SHISA9, SIDT1, SLA, SLC13A5, SLC17A7, SLC22A24, SLC22A8, SLC26A1, SLC38A11, SLC7A5, SPATA31G1, SPDEF,
SPHKAP, SPINT4, SRGN, STAP1, STOML3, SUCLG1, SULT1A1, SUN3, SYNGR4, SYTL5, TAPBPL, TIGD3, TLE6, TM4SF1, TMEM204, TMEM229B, TMEM231, TMPRSS12, TOP3B, TPH1, TPM1, TREH, TRPC7, TRPM5, UCN,
UPK1B, VMO1, VPS41, VWA3B, VXN, YY2, ZAR1, ZBTB35, ZNF132, ZNF445, ZNF644, ZNF654, ZNF879

Silenced gene: MRPL14
